Set: BRD-K99818283_PIK-90_HCC515_24.0_h_10.0_um
Species: Homo sapiens
Database: Harmonizome dataset LINCS L1000 CMAP Signatures of Differentially Expressed Genes for Small Molecules
Set type: small molecule perturbation
Association: gene-small molecule associations by differential expression of gene following small molecule perturbation
Measurement: gene expression by L1000 assay

Increased expression (15):
CCNG2, CRIP1, DPP4, EIF1AY, ENPP1, GNAS, GRN, ISG15, KDM5D, MAOA, SORL1, TP53I3, TPP1, TSC22D3, TXNIP

Decreased expression (13):
- 1060P11.3
- PDE4B (phosphodiesterase 4B)
- OLFM4 (olfactomedin 4)
- TMEM45A (transmembrane protein 45A)
- ENC1 (ectodermal-neural cortex 1)
- PLTP (phospholipid transfer protein)
- NKX3-1 (NK3 homeobox 1)
- GDF15 (growth differentiation factor 15)
- RGS2 (regulator of G protein signaling 2)
- FERMT2 (FERM domain containing kindlin 2)
- SAMSN1 (SAM domain, SH3 domain and nuclear localization signals 1)
- IGFBP3 (insulin like growth factor binding protein 3)
- TRBC1 (T cell receptor beta constant 1)
